Set: DACT2
Species: Homo sapiens
Database: Harmonizome dataset CM4AI KOLF21J CRISPRi Gene Perturbation Atlas
Set type: gene perturbation
Association: gene-gene perturbation associations by differential expression of gene A following perturbation of gene B
Measurement: gene expression by RNA-seq

Increased expression (207):
COX4I2, EPPIN, NCF1, PNMA5, CLEC19A, OR10A2, AADACL3, MTTP, SLC15A4, FGL2, TMEM176A, TMEM176B, ZACN, SLC5A1, VWA5B2, MS4A4E, ADGRE3, ALOX15, IL22RA2, NANOS2, OLIG1, SSTR3, TRIM77, NPIPA7, MUC20,
BFSP2, IL2RA, MYO1G, GALR3, TNFSF9, PRDM1, GSTM5, SPDYE11, KYNU, RFPL3, TRPV5, ABCG5, LCN12, SPP2, RGPD3, OR51L1, MAGED4, GALP, SRL, LOC107986837, FMOD, TBC1D3L, SLC2A5, KLHDC7B, C10orf53,
OR52E5, GATA3, GATA5, SPRR2A, KRT86, ADGRG7, CATSPERH, NHERF4, IHO1, RTL5, TBXT, SQOR, TMOD4, YIPF7, SYT15, PRG4, COX8C, TRIM63, CLDN5, MAP1LC3C, IZUMO1, TBX21, SYCP2, WEE2, GPR4,
VSX2, SLC22A25, C10orf67, GDF7, TAS1R2, STARD6, ARHGAP15, CCR9, C1QL2, SLAMF1, IL6, PIGR, AMPD1, FBXO39, CTAGE9, PRM1, GOLGA6B, SULT2A1, KCNF1, BAHCC1, SCGB1D2, EVPLL, LMOD3, SPATA31E1, CXCR2,
CXCR6, GAL3ST2, SPZ1, CCDC154, ZNF703, OXGR1, KLHL6, THTPA, C11orf91, CLRN1, OR2L3, TEKT1, IGIP, GPR150, LAMB4, SP140L, CXorf58, PLA2G5, TTC24, C22orf31, DRC7, HMGB4, CLEC1B, PGR, TEX12,
ITGA10, KCNA6, GFRAL, SIGLEC15, UPK1B, NT5C1A, CTSS, SLC6A20, LRRC20, C2CD4B, TSPAN32, ADAM21, BPIFC, PTPN7, PARP15, DUOXA1, KIF4B, MMP1, PPEF2, LPAR5, ZMYND15, CETP, CDC20, PRR15L, TAS2R46,
MMP13, GPRC5D, DYTN, NLRP11, SERPINC1, TSPAN18, S1PR1, SHISAL2A, MBOAT1, CCDC78, BEND4, NOXO1, GDPD4, KAT2A, HAO2, MPV17, ACOT11, CTDNEP1, HCFC2, LOXL4, KIAA1755, ARHGEF6, AKR1B15, SEPHS2, RAB4B,
MYCBP, PTPRR, KIAA0513, GCHFR, SPRING1, ESPN, TIMP1, ZC3H15, DIS3, TUSC2, KRIT1, HERC6, RC3H2, RCAN2, EPHA8, MSN, UST, ELK3, SIRAL1, OXCT2, FAM90A1, ABCA13, ZNF324B, PROB1, IFT70B,
SERPINE1, NELL1, DVL3, SART1, ZNF717, GMPPB, MGST3

Decreased expression (95):
- HAPLN2 (hyaluronan and proteoglycan link protein 2)
- MYO16 (myosin XVI)
- ITGB1BP2 (integrin subunit beta 1 binding protein 2)
- RAMP3 (receptor activity modifying protein 3)
- SNAI2 (snail family transcriptional repressor 2)
- SHBG (sex hormone binding globulin)
- ANGPT4 (angiopoietin 4)
- TMEM86A (transmembrane protein 86A)
- H2AC21 (H2A clustered histone 21)
- NAP1L5 (nucleosome assembly protein 1 like 5)
- B3GNT3 (UDP-GlcNAc:betaGal beta-1,3-N-acetylglucosaminyltransferase 3)
- MYZAP (myocardial zonula adherens protein)
- PRDM6 (PR/SET domain 6)
- ERAS (ES cell expressed Ras)
- DOK7 (docking protein 7)
- CHRND (cholinergic receptor nicotinic delta subunit)
- PPP1R9B (protein phosphatase 1 regulatory subunit 9B)
- NHLH1 (nescient helix-loop-helix 1)
- PDLIM1 (PDZ and LIM domain 1)
- CNTN6 (contactin 6)
- CXCL2 (C-X-C motif chemokine ligand 2)
- TTLL13 (tubulin tyrosine ligase like 13)
- SH2D4B (SH2 domain containing 4B)
- RASGRP3 (RAS guanyl releasing protein 3)
- NSG2 (neuronal vesicle trafficking associated 2)
- KASH5 (KASH domain containing 5)
- F2RL2 (coagulation factor II thrombin receptor like 2)
- CITED1 (Cbp/p300 interacting transactivator with ED-rich tail 1)
- G3BP1 (G3BP stress granule assembly factor 1)
- TMEM255A (transmembrane protein 255A)
- NOSIP (nitric oxide synthase interacting protein)
- PJA2 (praja ring finger ubiquitin ligase 2)
- SHFL (shiftless antiviral inhibitor of ribosomal frameshifting)
- SRRT (serrate, RNA effector molecule)
- FAM91A1 (family with sequence similarity 91 member A1)
- MFSD12 (major facilitator superfamily domain containing 12)
- ZNF595 (zinc finger protein 595)
- BAMBI (BMP and activin membrane bound inhibitor)
- CFAP126 (cilia and flagella associated protein 126)
- YKT6 (YKT6 vesicular SNARE protein)
- PDE4B (phosphodiesterase 4B)
- PRKAA2 (protein kinase AMP-activated catalytic subunit alpha 2)
- USP7 (ubiquitin specific peptidase 7)
- CACNA1I (calcium voltage-gated channel subunit alpha1 I)
- GDA (guanine deaminase)
- IGSF22 (immunoglobulin superfamily member 22)
- IGFBP3 (insulin like growth factor binding protein 3)
- ZSCAN31 (zinc finger and SCAN domain containing 31)
- CYLD (CYLD lysine 63 deubiquitinase)
- CLEC11A (C-type lectin domain containing 11A)
- NOMO2 (NODAL modulator 2)
- FGF12 (fibroblast growth factor 12)
- SON (SON DNA and RNA binding protein)
- PRSS50 (serine protease 50)
- EPOP (elongin BC and polycomb repressive complex 2 associated protein)
- SALL1 (spalt like transcription factor 1)
- PCSK1 (proprotein convertase subtilisin/kexin type 1)
- MFNG (MFNG O-fucosylpeptide 3-beta-N-acetylglucosaminyltransferase)
- NOC3L (NOC3 like DNA replication regulator)
- VPS16 (VPS16 core subunit of CORVET and HOPS complexes)
- SFRP5 (secreted frizzled related protein 5)
- RPL22L1 (ribosomal protein L22 like 1)
- CNBD2 (cyclic nucleotide binding domain containing 2)
- CD200 (CD200 molecule)
- URGCP (upregulator of cell proliferation)
- SCART1 (scavenger receptor family member expressed on T cells 1)
- SPATC1 (spermatogenesis and centriole associated 1)
- ZC3H11A (zinc finger CCCH-type containing 11A)
- TSPAN16 (tetraspanin 16)
- FERMT3 (FERM domain containing kindlin 3)
- KCNK5 (potassium two pore domain channel subfamily K member 5)
- FANCA (FA complementation group A)
- IGSF9 (immunoglobulin superfamily member 9)
- VWDE (von Willebrand factor D and EGF domains)
- CTNNAL1 (catenin alpha like 1)
- C5orf58 (chromosome 5 open reading frame 58)
- STAB2 (stabilin 2)
- NAGS (N-acetylglutamate synthase)
- TMSB15C (thymosin beta 15C)
- TMSB15B (thymosin beta 15B)
- PREP (prolyl endopeptidase)
- OLFM3 (olfactomedin 3)
- TJP3 (tight junction protein 3)
- TIMM8B (translocase of inner mitochondrial membrane 8 homolog B)
- SHKBP1 (SH3KBP1 binding protein 1)
- FES (FES proto-oncogene, tyrosine kinase)
- KLK1 (kallikrein 1)
- MOB2 (MOB kinase activator 2)
- BANK1 (B cell scaffold protein with ankyrin repeats 1)
- THNSL2 (threonine synthase like 2)
- MRPL34 (mitochondrial ribosomal protein L34)
- SOHLH2 (spermatogenesis and oogenesis specific basic helix-loop-helix 2)
- SHC1 (SHC adaptor protein 1)
- RALYL (RALY RNA binding protein like)
- C1RL (complement C1r subcomponent like)
